# TP53INP1

Organism: Homo sapiens
Source: CM4AI KOLF21J CRISPRi Gene Perturbation Atlas, Harmonizome

Up-regulated genes (225):
ABCC2 ADAMTSL5 ADM5 AGTR1 AIPL1 AKR1E2 ALDH3B1 ALPL ANKRD55 ANXA10 APOB APOC4 ARHGAP17 ASB11 ASB4 ASCL5 AWAT1 BICDL1 BTC C10orf105 C11orf42 C15orf62 C1QL2 CABP4 CCDC154
CCDC172 CCDC38 CCER2 CCIN CCL17 CCNA1 CD34 CD6 CEBPE CELA1 CEP350 CHORDC1 CHRM1 CIB4 CIROZ CLCA1 CLDN2 CLEC1A CLRN2 CNTN6 COL22A1 COLEC12 CPAMD8 CRYAA CSAG1
CSF2RB CSRP3 CXCR2 CYP2D6 DACH2 DDC DDX23 DEFB131B DEFB134 DEFB136 DMP1 DSEL DUSP29 EDN1 EDN3 EFR3B EPN3 ERICH3 FAM135B FAM219B FBXO31 FCAR FCRLB FERMT2 FOXG1
GABRR2 GIPC3 GJA1 GOLGA6B GOLGA6D GPR26 GRIA2 GYG2 H2AC25 H2BW2 H3C3 HDC HEPN1 HERC3 HLA-DMB HLA-DRB5 HNF1B HOPX HUNK HUS1B IFNE IL36R ITGAM ITIH4 KCNV1
KCTD19 KIAA0513 KIAA1143 KIAA1755 KIF13A KLF2 KLLN KRT81 LAMB4 LCN15 LDHC LHX1 LILRA5 LIPJ LMOD3 LOC124903317 LOC124909439 LRCOL1 LRRC38 LRRC72 LY6K MAB21L3 MAGEB17 MCCD1 MEA1
MMP13 MMP3 MNX1 MSLN MTHFD1 MUC5B MUSK NAA11 NAA80 NASP NCKAP1L NDRG1 NEUROD4 NGB NIM1K NKAPL NKX6-3 NOP16 NPIPB2 NPIPB8 NPTXR NR2F2 NRGN NUTM2B OR14A2
OR4F5 PCARE PCDHGA9 PCK1 PIK3R4 PLA2G2F PLEKHA7 PLG PLSCR1 PMP2 PODNL1 POFUT2 PRDM12 PRRT4 PRSS38 PSMA8 PTGDR PTPN20 R3HDML RAD51AP2 RARRES2 RASSF6 RIC1 RNF7 RNFT2
RTL8A RTP5 S100A1 SCEL SCN10A SCNN1G SCYL2 SELENOO SEZ6L SF3A3 SIM2 SIRT2 SLC25A47 SLC2A7 SLC30A4 SLC44A3 SMPD1 SMYD1 SOWAHA SPEGNB SPINK14 SPMAP2L SPMIP1 SPMIP4 SPMIP7
SPRR2A SPTBN1 SSX1 STMND1 SUPT20HL2 TAFA3 TCN1 TEX12 TEX19 TFAP2A TFF2 TGM5 TPBGL TREML2 TSPAN32 TSSC4 TTC17 TTLL2 UCN2 ULBP3 UMOD USB1 UTS2R VWA3A ZP2
